# Alk Nsclc Aberrations Outcomes GSE125864 1

Organism: Homo sapiens
Source: Enrichr library RNAseq Automatic GEO Signatures Human
Set type: genes differentially expressed between conditions of a GEO RNA-seq study

Up-regulated or higher (250):
ABI3BP, ABTB3, AC006355.3, AC010970.2, AC023283.1, AC090094.1, AC243687.1, ACKR1, ADAMTSL4, AEBP1, AGKP1, AHRR, AL132640.1, ALDH3A1, ALOX15, ANO2, AQP7P2, ARTN, ASB2, ASLP1, ATAD3C, ATP6V0A4, B3GAT1, BMP4, BMP7,
BOC, BPIFA1, C10orf55, C1orf87, C1QTNF7, C2CD4C, CA8, CACNA1D, CACNG4, CADM3, CAMK2B, CARD11, CBFA2T3, CCDC78, CCN5, CDHR4, CES1P1, CFAP100, CFAP157, CFAP46, CHCHD4P5, CHST9, CICP27, CKMT1B, COL24A1,
COL4A5, COL4A6, COLGALT2, CPLX2, CR392000.1, CRHR2, CRLF1, CROCC2, CRTC1, CTC-459F4.7, CTD-3088G3.8, CX3CR1, CYP21A1P, CYP21A2, CYP2F1, DDTL, DIRC3, DMP1, DNAAF1, DNAH10, DNAH12, DNAH9, DNAI2, DNM1P38, DPYSL4,
DSCAML1, DTHD1, DUSP9, EGR3, ELN, FAM107A, FAM124A, FAM20C, FAM30B, FAT2, FBLN7, FCGR2C, FCRL6, FER1L6, FGF18, FIBCD1, FMO6P, FOXI2, FP325317.1, FRMPD2, FRMPD2B, FRMPD3, GGT1, GNAZ, GNB1L,
GPRC5C, HBA1, HBA2, HBB, HCN4, HDAC1P2, HMGN2P30, HOXD9, HSFX2, HSPA6, HSPA7, HYDIN, IFITM10, IGHD, IGLVIVOR22-1, INHBB, IP6K3, ITGA10, ITGAX, KCNA4, KCNMB1, KIAA1614, KLF2, KNDC1, KRT18P44,
KRT18P5, KRT5, LGR6, LIMS2, LLNLF-173C4.1, LLNLF-176F2.1, LRRC75B, LRRN1, MAP2K6, MARK1, MEOX2, MMP10, MROH5, MT2A, MTRNR2L1, MTRNR2L10, MTRNR2L11, MTRNR2L12, MTRNR2L2, MTRNR2L4, MTRNR2L6, MTRNR2L7, MTRNR2L8, MUC2, MUC5AC,
MYBPC2, MYO3A, MYO7B, NELL2, NLGN4X, NLGN4Y, NR4A3, NTNG1, OBSCN, OBSCN-AS1, OR10J1, OR2A42, OR4F8P, OR52K3P, OTUD7A, PCDHGA8, PCDHGA9, PCDHGB4, PCDHGB8P, PCDHGB9P, PCDHGC5, PF4, PLIN4, PPFIA2, PRKXP1,
PRPH, PSCA, PSMA2P2, PTGER3, PTPRT, PXN, RNF157, RP1, RP11-108K3.5, RP11-297K7.1, RP11-304C12.4, RP11-34P13.16, RP11-374M1.11, RP11-395C17.1, RP11-424E7.3, RP11-428P16.2, RP11-460E7.8, RP11-524C21.1, RP11-544M22.13, RP11-794P6.2, RP13-39P12.2, RP3-391O22.3, RP5-1059H15.1, RPLP1P11, S100A12,
S100A8, SCGB1A1, SCUBE1, SEMA6B, SERPINB3, SERPINB4, SETBP1, SH3TC2, SHC1P2, SHC2, SLCO4A1, SOD3, SPARCL1, SPATA20P1, SPTBN4, SRP9P1, SSC5D, STAC2, STRCP1, SYT8, TATDN2P2, TBX4, TDRD1, TEX101, TLL1,
TMEM213, TMEM256P1, TMEM59L, TMEM88, TNS4, TNXA, TNXB, TPSB2, TREML1, TRIM46, TRPC3, TSPAN7, TTC29, TUBB1, TVP23BP1, TXNDC8, VWA3A, VWF, VWFP1, WNT3A, XXBAC-B444P24.10, YBX2P1, ZFP36, ZNF385D, ZNF474

Down-regulated or lower (250):
PGRMC2 ONECUT1 RPL3 RPL21 RP11-572P18.1 MTHFD2 RPL11 GALNT5 ELOVL6 LZTFL1 PMS2P10 GATA4 EEF1G RPL9P7 ARL8B LYZ SNX10 UBFD1 RP11-1280N14.3 ERLEC1 C8A RPS3A TPT1 CLIC4 RPS20
RPS6 FGB RPS10 RPL18A MMP17 APOL6 MTCYBP23 RPS27A LSM12P1 RPL35 TM4SF4 RP4-608O15.3 RPS15 CHST10 RPL19 RPL13A PLPBP FGA RPS3 RIDA RPS5 NIPSNAP1 BRK1 RPS11 ARLN
RPL36A EEF2 ITIH2 AC007318.5 FMC1-LUC7L2 CCNG1 RPS21 TCEAL8 RPL41 RPS7 RPS12 DRG1 RPL7AP64 F2 PCK2 SUMO3 RP11-577H5.5 CFAP97 MEST SUCLG2 RPS24 LRP2BP PARP3 TRIQK COMMD6
RPL21P119 HOOK3 RPL32 GID8 ERLIN2 SERPINA11 RPSA APCS ITIH3 HORMAD2 EIF3E RHEBP2 PABPC1 ALB ANKRD28 FTCD RPS25 RBFOX2 RPL4 RP11-404G16.2 XAGE1A PAH LRP2 PRTG GRB14
KDELR3 RP11-400G3.5 FGG MIMS2 CTSO PCGF5 LMAN1 CCDC117 CYP2C18 RPL14P1 RPL22 ODC1 THNSL1 RPS13 SLC25A38 XAGE1B CXCL12 SNX25 CLSTN2 RPL17 RPLP2 ITIH4 SLC39A14 SEMA3A LIPA
RP11-903H12.5 AK4 RPS4X RPL27A PCK1 OIT3 VTN GC HSPE1-MOB4 TF JOSD1 PWWP3B RAPH1 SLC17A4 IER3IP1 SLC17A1 RPS23 SRI BFSP1 BZW1 TBCEL RPL29 RWDD2B RPL30 EIF1AX
RPL31 PROX1 UBA52 USP13 AGXT2 SERPINA6 APOH AOX1 SET EEF1A1 ATP5F1E CALU RPS8 H3P4 RP11-480G7.2 NHEJ1 MRPL51P2 DOK4 PPP2R5E RPL27 RAD23B RPS27 RPL26 RNF141 LSM1
RPL23AP42 EIF3L C9 CCL15-CCL14 RPL5 TOMM22 UGT2B4 RPS15A TWF1 MAT1A ORM1 HPX RPS2 RPL14 ST13 TMEM256 SERPINA7 ARHGAP42 SERPINC1 RPS29 FOXA3 RPL10 C8B SCARB2 APOA1
CREB3L3 RPL12 RPL23A GHR CPS1 COPZ1 RPS28 RPS14 RSL24D1 RPL7 H3-3B F9 F5 RPL23 MSMO1 EEF1B2 ALDOB APOB RPL34 ITCH RPL39 CCL13 CRP TTPAL NR1H4
GLO1 UBB MIEF1 BNIP3L RPL36 GNG12 UQCRB OST4 USO1 ANO4 NR1D2 MMP23A PLG NDUFA6 LRRC75A RPL38 CALM2 ORM2 CEMP1 RNF170 UGT2A3 UQCR10 NME2 ZNF214 RPS18

Study: GSE125864
